CRCGN016_MCF10A.TP53.M_24H:P15
Homo sapiens, Harmonizome dataset Carcinogenome Chemical Perturbation Carcinogenicity Signatures

5-nitro-o-anisidine 11.01 um perturbation at 24 h in MCF10A.TP53.M (Carcinogenome)

Set type: small molecule perturbation
Association: gene-small molecule perturbation associations by differential expression of gene following small molecule perturbation
Measurement: gene expression by L1000 assay

Increased expression (23):
CIAO3, PRKX, ARID5B, SPAG4, GARRE1, TIMM22, HBA1, PXMP2, RFX5, BMAL1, VAPB, FZD4, PCNP, CCNA1, HTR3A, COQ8A, ADRB2, HEBP2, SELENOF, TERF2, RABL3, RLIG1, DLST

Decreased expression (27):
TARBP1, SLC5A6, KRT14, S100A8, PFN1, SQSTM1, EPHX1, KIF20A, IPO13, REXO2, HIF1A, TRAP1, SUPV3L1, BASP1, SH3BP1, PARP8, DAAM2, SLC38A10, TUBA4A, GOLGA8N, TNFSF9, PLOD3, VWA1, RUNX3, SF3B4,
QSOX1, PHC1
